CPC006 U937 6H-curcubitacin i-10.0
Homo sapiens, Enrichr library LINCS L1000 Chem Pert

Set type: genes differentially expressed after treatment with a drug or compound
Resource: https://clue.io/

Up-regulated or higher (123):
AAGAB ABI2 ABR ACTG1 ADH5 ADRA1A AFP AGRN AKAP1 ANKRD27 ANP32A ANP32E AP1S1 AQP8 ARHGAP12 ARMC8 ARSL ASB4 ASRGL1 ATG5 ATP2B1 ATP6V1E1 ATXN10 BCAS3 BCL10
BCL7C C1orf116 C2CD5 CA14 CACNA1G CACNG4 CACNG5 CAPRIN1 CASKIN2 CAT CCL25 CCND2 CD33 CDH3 CDHR1 CDK5R1 CEP76 CGGBP1 CMAS COA1 COL11A1 COPZ2 CRBN CRISP1 CYLD
DENR DMP1 DMWD DNTTIP2 DPY19L1 DTNA DYRK2 EAPP EI24 ENDOU ERAP1 ERG ERLIN1 ETV2 FBXL12 GABRG2 GLUL GNL2 GOLGB1 GRIN1 HAVCR1 HEMK1 HIGD1B HOMER2 HS6ST1
IL4R INVS IPPK KCND3 KDM4B KDM4C KIAA0319 KIF1B KIF5C KRT5 LCN2 LILRB3 MAP7D3 MPZL1 NOX1 NPRL2 NR0B1 NR0B2 NRP2 ODR4 OGT P4HA2 PGGHG PHKA1 PKP3
PTK2B RAD50 RNF34 SMC1A SORBS3 SQOR STX1A SYK SZRD1 TAF1A TAF4 TAOK2 TBC1D1 TFDP1 TJAP1 TNK2 TRAM2 TRIM13 TRPM3 USP15 VWA7 WASHC4 WWOX

Down-regulated or lower (75):
ABCE1 ABHD2 ADAMTS2 ANO10 API5 APOC4 ARHGAP35 ASAP3 ASGR2 ATP5PO ATXN7L1 BDH1 BPHL BRCA2 CALCRL CALM1 CASP7 CD320 CDS2 CENPC CHEK2 COBLL1 COL18A1 CR2 CSF2RA
CSRNP2 CSRP2 CTNNA1 DDAH1 DEPDC5 DKC1 DLK2 DNAJB1 DNAJB6 DOC2B DOCK9 DST EML3 ERP44 ETF1 FAM13A FKBP8 G3BP1 GBE1 GH1 GPR135 GRM1 GUSBP11 HCG4 HMG20B
IGFBP1 IGFBP2 LINC00574 LPGAT1 MAN2B1 MBNL1 MMP1 MTCL1 NOTCH1 NRAS NRP1 PDLIM1 PPIE PPIL2 PPP1R17 RFX5 RGS10 SINHCAF SLC35F6 SMNDC1 VCAN XBP1 YJU2 ZBTB3 ZNF451
